Gene set: MYC ACTIVATION MOUSE GSE4356 CREEDSID GENE 753
Species: Mus musculus
Database: Enrichr library TF Perturbations Followed by Expression
Study: GSE4356
Set type: genes differentially expressed after knockdown, knockout, mutation or overexpression of the named gene
Resource: http://www.ncbi.nlm.nih.gov/geo/

Up-regulated or higher (349):
Abhd5, Acsl5, Adipoq, Agt, Ahcy, Aimp1, Amy1, Ang, Anln, Anxa1, Ap3s1, Arf1, Arf4, Arg1, Arhgdig, Arl6ip1, Aspm, Atp5f1c, Atp5f1e, Atp5po, Aurka, Aurkb, B4galnt1, B9d1, Banf1,
Bckdha, Birc5, Btf3, Bub1, Bud31, Bzw2, C1qa, C1qb, C3, Ccdc80, Cckar, Ccl2, Ccl7, Ccna2, Ccnb1, Ccnb2, Ccnf, Ccng1, Cct5, Cd52, Cd72, Cdc20, Cdc25c, Cdc6, Cdca3,
Cdca5, Cdca8, Cdk1, Cdkn3, Cdo1, Cebpb, Cebpd, Cel, Cela1, Cela2a, Celsr1, Cenpb, Cep89, Cfd, Chchd6, Cidec, Ckap2, Ckap5, Cks1b, Cks2, Clec4d, Clic1, Clpb, Clps, Clu,
Cmc2, Cops3, Cox16, Cox7a2, Cox7b, Creld2, Cse1l, Csrp1, Csrp2, Ctrb1, Ctrl, Ctsl, Cuzd1, Cxcl1, Cxcl10, Cxcl5, Dbi, Dcn, Dctn3, Ddc, Dlgap5, Dlk1, Dmbt1, Dnaaf10, Dnajb1,
Dtl, Ech1, Ect2, Edem1, Edf1, Eif1ax, Eif2s1, Eif4ebp1, Elob, Emc8, Erh, Erp44, Etfa, Fdps, Fen1, Fth1, Fuca1, Fxyd3, Gadd45b, Gc, Gcat, Get3, Ggh, Glod4, Cycs,
Grpel1, Gstp1, H1f10, H2ax, H2az1, H2bc4, Hars1, Haus3, Hck, Hint1, Hmgb1, Hmgb2, Hmgb3, Hmgcs1, Hp, Hpn, Hsp90b1, Idi1, Ifi30, Ifit1, Ifit2, Ifit3, Ifitm3, Igf1, Imp3,
Il1b, Itih4, Jpt1, Kif11, Kif20a, Kif22, Kif23, Kif2c, KIF4A, Klk1, Kpna2, Krt8, Laptm4a, Lcp2, Lgals1, Lgals3, Lgmn, Lilrb4a, Lmna, Lrg1, Lrrc59, Lsm3, Lsm4, Mad2l1, Manf,
MARC2, Mcee, Mcm3, Mettl9, Mgst1, Mis18bp1, Mki67, Mmp3, Mrpl13, Mrpl16, Mrpl20, Mrpl35, Mrpl58, Mrps14, Mrps15, Mrps24, Mrps28, Msrb1, Muc1, Mxi1, Naa10, Naa38, Nans, Ncaph, Ndufa11,
Ndufa6, Ndufa9, Ndufab1, Ndufb8, Ndufb9, Ndufv3, Nek2, Nhp2, Nnat, Nop16, Npm1, Nsa2, Nt5dc2, Nucleolin, Nudt21, Nup85, Nupr1, Nusap1, Oxct1, Pabpc1, Pah, Pcbd1, Pcna, Pcp4l1, Pdia3,
Pdpn, Perp, Pes1, Pfdn6, Pgk1, Phb2, Pih1d1, Pimreg, Plk1, Plk4, Pnliprp1, Pnliprp2, Pno1, Pnrc2, Pola1, Polr2e, Polr3k, Ppa2, Ppib, Ppic, Ppp1cb, Prc1, Prdx1, Prdx4, Procr,
Prom1, Prss2, PRSS3P1, Psat1, Psma2, Psma5, Psma7, Psmb2, Psmb3, Psmb7, Psmc1, Psmd13, Ptger3, Ptgis, Rab5a, Racgap1, Rad21, Ramp1, Ran, Rarres2, Reg3a, Reg3g, Retreg1, Rfc4, Rhoq,
Rnase1, Rnaseh2b, Rnaseh2c, Rps7, Rsad2, S100a6, S100a8, S100a9, SAA3P, Sdc4, Sdhb, Sec61b, Sec61g, Sel1l, Selenof, Sem1, Sephs2, Sez6, Sf3b5, Sf3b6, Slc39a8, Slpi, Smc2, Smc4, Snrnp25,
Snrpd1, Snrpd2, Snrpd3, Snrpe, Snrpg, Spdl1, Srm, Srsf9, Stip1, Stmn1, Sycn, Tacc3, Taf10, Tbca, Tcf19, Tff2, Timm22, Tkt, Tlcd4, Tmem160, Tmem97, Tmsb10, Tob1, Top2a, Trappc2l,
Trim59, Tspan4, Ttk, Tuba1a, Tuba1b, Tuba1c, Tubb6, Tyms, Ube2m, Ube2s, Ube2t, Uchl5, Uck2, Uqcr11, Uqcrb, Uqcrc1, Uqcrh, Usp18, Vamp3, Vtn, Wdr55, Wdr6, Ywhah, Zg16

Down-regulated or lower (178):
Abcc5, Abcd4, Acin1, Acta1, Adprm, Ahr, Ambp, Angptl2, Apobec1, Araf, Arhgap39, Bckdhb, Btrc, Cacnb3, Cd200, Chuk, Clca1, Clk2, Coch, Col11a2, Col15a1, Col4a1, Coq10a, Cox6a2, Crip2,
Csf2ra, Cyfip2, Cyp4b1, Dbp, Ddx19b, Dennd4c, Dmpk, Eng, Eno2, Eno3, Epcam, Ero1b, Fam50a, Fbxw7, Fhdc1, Ficd, Fpgs, Frmd5, Rufy3, G6pc2, Gabbr1, Gad1, Gimap1, Gimap4, Gp1bb,
Gpd2, Gtpbp2, Ppox, Hdhd5, Herc4, Hspa1b, Idua, Igkc, Igkj1, Iglc2, Il16, Inha, Inhba, Inmt, Insrr, Ip6k1, Irf3, Irf8, Isl1, Jchain, Kank3, Kazald1, Klf7, Lamc2, Lias,
Ltbp4, Luc7l, Man2c1, Mapk8ip3, Mbd6, Mdm2, Meg3, Meis3, Mroh1, Mthfr, Mtif2, Mx1, Ncdn, Nisch, Nit1, Notch3, Npepl1, Nrp1, Ntf3, Nxf1, Id3, Osmr, P2rx4, Pabpn1, Papss2,
Pard3, Paxbp1, Pbx2, Pcsk4, Pdgfa, Per2, Phf12, Phldb2, Pisd, Plppr2, Plscr2, Pltp, Postn, Ppp1r1a, Pprc1, Prepl, Psen2, Psmd6, Ptprn, Pura, Rasa4, Rasip1, Rbm10, Rcn2, Rmnd1,
Rnpepl1, Rpgr, Rsrp1, Scg5, Sec61a2, Sepsecs, Sipa1, Skic2, Slc12a7, Slc20a1, Slc22a17, Slc22a23, Slc2a2, Slc4a3, Slc50a1, Smarca2, Snhg11, Snrk, Son, Sparcl1, St8sia4, Stab1, Stk10, Stk11ip, Stx4a,
Syt3, Sytl4, Taf1a, Tbc1d24, Tbce, Thbs1, Thbs3, Tial1, Tie1, Tk2, Tmem119, Tmem150a, Tmem229b, Trim11, Tspan32, Tspyl4, Ttc14, Tubgcp3, Uba5, Ubp1, Vegfa, Vil1, Wnt4, Zbtb16, Zcchc10,
Zfp1, Zfr2, Zmynd11
